Set: Zebularine
Species: Homo sapiens
Database: Harmonizome dataset DeepCoverMOA Drug Mechanisms of Action
Link: https://pubchem.ncbi.nlm.nih.gov/compound/100016
Set type: drug perturbation
Association: gene-small molecule associations by differential expression of gene following small molecule perturbation
Measurement: protein expression by mass spectrometry

High expression (98):
JAK3 GREB1 BBS9 CFAP58 MALRD1 UBE2W ZNF268 SLC35F6 ROR1 PMS2 ITFG2 MCM9 CHRNA5 TRIM37 ANAPC10 WSB1 MCRIP2 RAD52 IL13RA1 PCBD1 SLC10A4 INPP5J KIAA0825 ACSL6 POLE4
CEP44 MTRF1 MKRN4P SOX7 WDR54 TMC4 TYMS TNFRSF12A TTLL5 SAMTOR TSC22D2 COX5A ENTR1 UBE2Q2 FAM171A1 ANKRD39 TMEM248 NOP10 HES1 TLL2 MKS1 MOCS2 DVL3 VRK1 MICOS10
HNRNPR KRT8 FAIM ZNF124 MSLN ZDHHC2 LIN7A TINAGL1 PEX7 ZDHHC23 ZNF503 EGFL7 ARHGEF26 SLC35A5 CUBN COX20 ATXN7L3B OSCP1 HOXA10 DYNLT2B NKIRAS2 FAM133A ATXN2 KIF1B SNRK
ZNF593 DNMBP PIP5K1A PVR ESAM FBXO33 DZIP3 LRR1 RNF115 KDM6B ZFP90 TRAM2 GJB3 DESI1 N4BP2 RBM20 HNRNPK ZC3H12C CRABP2 RHOQ NPM3 B2M PPP2R2B

Low expression (100):
- C4BPA (complement component 4 binding protein alpha)
- VAV1 (vav guanine nucleotide exchange factor 1)
- PAH (phenylalanine hydroxylase)
- GRHL1 (grainyhead like transcription factor 1)
- LAPTM4A (lysosomal protein transmembrane 4 alpha)
- ACVR2A (activin A receptor type 2A)
- NDFIP1 (Nedd4 family interacting protein 1)
- RPL26 (ribosomal protein L26)
- MCTP2 (multiple C2 and transmembrane domain containing 2)
- F10 (coagulation factor X)
- TIMM8B (translocase of inner mitochondrial membrane 8 homolog B)
- ZNF320 (zinc finger protein 320)
- PTPRU (protein tyrosine phosphatase receptor type U)
- SEMA4G (semaphorin 4G)
- ZNF714 (zinc finger protein 714)
- FAM185A (family with sequence similarity 185 member A)
- SLC35F3 (solute carrier family 35 member F3)
- ZNF513 (zinc finger protein 513)
- TMEM59 (transmembrane protein 59)
- ZNF672 (zinc finger protein 672)
- TMSB10 (thymosin beta 10)
- CNTROB (centrobin, centriole duplication and spindle assembly protein)
- C4orf33 (chromosome 4 open reading frame 33)
- FSTL1 (follistatin like 1)
- ATF6B (activating transcription factor 6 beta)
- GFOD1 (Gfo/Idh/MocA-like oxidoreductase domain containing 1)
- B3GNT3 (UDP-GlcNAc:betaGal beta-1,3-N-acetylglucosaminyltransferase 3)
- FBLIM1 (filamin binding LIM protein 1)
- LIMCH1 (LIM and calponin homology domains 1)
- C7 (complement C7)
- PLEKHA3 (pleckstrin homology domain containing A3)
- MCFD2 (multiple coagulation factor deficiency 2, ER cargo receptor complex subunit)
- TRAIP (TRAF interacting protein)
- SF3B5 (splicing factor 3b subunit 5)
- MLH3 (mutL homolog 3)
- MAN2C1 (mannosidase alpha class 2C member 1)
- HMGN4 (high mobility group nucleosomal binding domain 4)
- CEP89 (centrosomal protein 89)
- NDFIP2 (Nedd4 family interacting protein 2)
- ERBB3 (erb-b2 receptor tyrosine kinase 3)
- TJAP1 (tight junction associated protein 1)
- SLC6A9 (solute carrier family 6 member 9)
- ERO1B (endoplasmic reticulum oxidoreductase 1 beta)
- DNAJB2 (DnaJ heat shock protein family (Hsp40) member B2)
- HERPUD1 (homocysteine inducible ER protein with ubiquitin like domain 1)
- POLR2M (RNA polymerase II subunit M)
- TNFSF9 (TNF superfamily member 9)
- PLSCR3 (phospholipid scramblase 3)
- IER3IP1 (immediate early response 3 interacting protein 1)
- HDAC4 (histone deacetylase 4)
- SOX4 (SRY-box transcription factor 4)
- FRK (fyn related Src family tyrosine kinase)
- SFT2D3 (SFT2 domain containing 3)
- BPTF (bromodomain PHD finger transcription factor)
- MISO1 (mitochondrial inner membrane subdomain organizer 1)
- CLCN3 (Cl-/H+ antiporter 3)
- MIEF2 (mitochondrial elongation factor 2)
- RNF17 (ring finger protein 17)
- BBS2 (Bardet-Biedl syndrome 2)
- ATP5PF (ATP synthase peripheral stalk subunit F6)
- HDAC5 (histone deacetylase 5)
- SPTA1 (spectrin alpha, erythrocytic 1)
- POLR2J (RNA polymerase II subunit J)
- SYTL1 (synaptotagmin like 1)
- NDUFS4 (NADH:ubiquinone oxidoreductase subunit S4)
- TBC1D32 (TBC1 domain family member 32)
- S100A14 (S100 calcium binding protein A14)
- HEMK2 (HemK methyltransferase 2, ETF1 glutamine and histone H4 lysine)
- TLE2 (TLE family member 2, transcriptional corepressor)
- KMT2B (lysine methyltransferase 2B)
- HSPBAP1 (HSPB1 associated protein 1)
- CDK18 (cyclin dependent kinase 18)
- CNTNAP3 (contactin associated protein family member 3)
- GGACT (gamma-glutamylamine cyclotransferase)
- TOR2A (torsin family 2 member A)
- FAT3 (FAT atypical cadherin 3)
- CDKN1A (cyclin dependent kinase inhibitor 1A)
- DNMT1 (DNA methyltransferase 1)
- MTHFD2L (methylenetetrahydrofolate dehydrogenase (NADP+ dependent) 2 like)
- ATP9A (ATPase phospholipid transporting 9A)
- ABCA3 (ATP binding cassette subfamily A member 3)
- TCP11L1 (t-complex 11 like 1)
- CAPZB (capping actin protein of muscle Z-line subunit beta)
- ZNF33A (zinc finger protein 33A)
- ZNF362 (zinc finger protein 362)
- ABTB1 (ankyrin repeat and BTB domain containing 1)
- MISP3 (MISP family member 3)
- XIRP2 (xin actin binding repeat containing 2)
- PHAF1 (phagophore assembly factor 1)
- ARHGEF37 (Rho guanine nucleotide exchange factor 37)
- SLC49A4 (solute carrier family 49 member 4)
- PLEK (pleckstrin)
- ZDHHC18 (zDHHC palmitoyltransferase 18)
- C1QBP (complement C1q binding protein)
- SNX25 (sorting nexin 25)
- MTERF2 (mitochondrial transcription termination factor 2)
- IGFN1 (immunoglobulin like and fibronectin type III domain containing 1)
- RGPD2 (RANBP2 like and GRIP domain containing 2)
- TIMM13 (translocase of inner mitochondrial membrane 13)
- TCTN1 (tectonic family member 1)
